Gene set: CPC019 HT29 6H-BRD-K63399564-10.0
Species: Homo sapiens
Database: Enrichr library LINCS L1000 Chem Pert
Set type: genes differentially expressed after treatment with a drug or compound
Resource: https://clue.io/

Up-regulated or higher (18):
- IGHM (immunoglobulin heavy constant mu)
- CD6 (CD6 molecule)
- CA12 (carbonic anhydrase 12)
- ARHGAP28 (Rho GTPase activating protein 28)
- KRT31 (keratin 31)
- EP400 (E1A binding protein p400)
- SMARCD2 (SWI/SNF related BAF chromatin remodeling complex subunit D2)
- DSG2 (desmoglein 2)
- BATF (basic leucine zipper ATF-like transcription factor)
- CBFA2T2 (CBFA2/RUNX1 partner transcriptional co-repressor 2)
- IGFBP1 (insulin like growth factor binding protein 1)
- DLGAP4 (DLG associated protein 4)
- C5 (complement C5)
- CFAP45 (cilia and flagella associated protein 45)
- NAXD (NAD(P)HX dehydratase)
- NOTCH1 (notch receptor 1)
- CLPX (caseinolytic mitochondrial matrix peptidase chaperone subunit X)
- ANXA11 (annexin A11)

Down-regulated or lower (9):
- MTCL1 (microtubule crosslinking factor 1)
- ATP6V0E1 (ATPase H+ transporting V0 subunit e1)
- L1CAM (L1 cell adhesion molecule)
- FAM131B (family with sequence similarity 131 member B)
- WASHC3 (WASH complex subunit 3)
- NPAS1 (neuronal PAS domain protein 1)
- AMDHD2 (amidohydrolase domain containing 2)
- CBLB (Cbl proto-oncogene B)
- ITGB4 (integrin subunit beta 4)
